BRD-K35960502_-666_HEPG2_6.0_h_10.0_um
Homo sapiens, Harmonizome dataset LINCS L1000 CMAP Signatures of Differentially Expressed Genes for Small Molecules

Set type: small molecule perturbation
Association: gene-small molecule associations by differential expression of gene following small molecule perturbation
Measurement: gene expression by L1000 assay

Increased expression (60):
- 1060P11.3
- ACSL4 (acyl-CoA synthetase long chain family member 4)
- ATF3 (activating transcription factor 3)
- AXL (AXL receptor tyrosine kinase)
- BACH1 (BTB domain and CNC homolog 1)
- BCL6 (BCL6 transcription repressor)
- BMP2 (bone morphogenetic protein 2)
- BTG2 (BTG anti-proliferation factor 2)
- CD55 (CD55 molecule (Cromer blood group))
- CHIC2 (cysteine rich hydrophobic domain 2)
- DDIT3 (DNA damage inducible transcript 3)
- DDIT4 (DNA damage inducible transcript 4)
- DUSP2 (dual specificity phosphatase 2)
- EGR1 (early growth response 1)
- EGR2 (early growth response 2)
- EGR3 (early growth response 3)
- EIF1AY (eukaryotic translation initiation factor 1A Y-linked)
- EVI2A (ecotropic viral integration site 2A)
- FOSB (FosB proto-oncogene, AP-1 transcription factor subunit)
- FOSL1 (FOS like 1, AP-1 transcription factor subunit)
- FOXJ3 (forkhead box J3)
- GEM (GTP binding protein overexpressed in skeletal muscle)
- HERPUD1 (homocysteine inducible ER protein with ubiquitin like domain 1)
- HES1 (hes family bHLH transcription factor 1)
- IER3 (immediate early response 3)
- IKZF1 (IKAROS family zinc finger 1)
- INHBA (inhibin subunit beta A)
- INHBE (inhibin subunit beta E)
- JUN (Jun proto-oncogene, AP-1 transcription factor subunit)
- JUNB (JunB proto-oncogene, AP-1 transcription factor subunit)
- KDM6B (lysine demethylase 6B)
- KLF6 (KLF transcription factor 6)
- KLF9 (KLF transcription factor 9)
- MAFF (MAF bZIP transcription factor F)
- MAN2A1 (mannosidase alpha class 2A member 1)
- MCL1 (MCL1 apoptosis regulator, BCL2 family member)
- MT1F (metallothionein 1F)
- MT1G (metallothionein 1G)
- MYC (MYC proto-oncogene, bHLH transcription factor)
- NFIL3 (nuclear factor, interleukin 3 regulated)
- NR4A1 (nuclear receptor subfamily 4 group A member 1)
- NR4A2 (nuclear receptor subfamily 4 group A member 2)
- NR4A3 (nuclear receptor subfamily 4 group A member 3)
- NREP (neuronal regeneration related protein)
- PDGFA (platelet derived growth factor subunit A)
- PER1 (period circadian regulator 1)
- PLK2 (polo like kinase 2)
- RYBP (RING1 and YY1 binding protein)
- SERPINA3 (serpin family A member 3)
- SERPINE1 (serpin family E member 1)
- SIK1 (salt inducible kinase 1)
- SLC16A3 (solute carrier family 16 member 3)
- SOX9 (SRY-box transcription factor 9)
- TF (transferrin)
- TGIF1 (TGFB induced factor homeobox 1)
- TIPARP (TCDD inducible poly(ADP-ribose) polymerase)
- TLR4 (toll like receptor 4)
- TSC22D1 (TSC22 domain family member 1)
- UBQLN2 (ubiquilin 2)
- ZFP36 (ZFP36 zinc finger CCCH-type)

Decreased expression (16):
- GOLGA8B (golgin A8 family member B)
- CPA3 (carboxypeptidase A3)
- PCSK1N (proprotein convertase subtilisin/kexin type 1 inhibitor)
- AHNAK2 (AHNAK nucleoprotein 2)
- NPDC1 (neural proliferation, differentiation and control 1)
- MMP9 (matrix metallopeptidase 9)
- ADCY1 (adenylate cyclase 1)
- REEP1 (receptor accessory protein 1)
- DPP4 (dipeptidyl peptidase 4)
- PDZK1 (PDZ domain containing 1)
- PAPSS2 (3'-phosphoadenosine 5'-phosphosulfate synthase 2)
- SOX11 (SRY-box transcription factor 11)
- HPGD (15-hydroxyprostaglandin dehydrogenase)
- SLC1A1 (solute carrier family 1 member 1)
- LGR5 (leucine rich repeat containing G protein-coupled receptor 5)
- NDNF (neuron derived neurotrophic factor)
